Gene list: MCF7 LUMINESPIB 10UM 24H
Species: Homo sapiens
Database: Enrichr library Sciplex Drug Perturbation Signatures 2025
Set type: genes differentially expressed after treatment with a drug or compound
Resource: https://jaspar.elixir.no/

Up-regulated or higher (498):
BASP1, PTK2, SLC5A3, ATP8B2, ITPRID2, NBEA, ADGRG6, HSPD1, SLC43A2, TAF7, ALDH1A2, MLPH, SLC12A2, VGLL4, APLP2, LITAF, MYO5A, DDIT4, ABCA5, KTN1, CD24, RPL37, DAG1, MRTFB, MMAB,
ENSA, EFCAB14, FBXW11, TOGARAM1, FAT1, ATRNL1, HP1BP3, MED13L, CD55, SFXN1, FGFR2, UBR5, HSPA1A, SKIC3, CHD3, RPL37A, RFX3, ERMP1, PDE3B, APOLD1, PRRC2B, BRWD1, P2RX4, PRSS23, ROBO1,
EML5, AUTS2, AHSA1, TXNRD1, HMGB1, PTP4A1, NECAB1, AURKA, PDE7B, FDFT1, ALCAM, RBL2, CERS2, SQSTM1, PDCD4, CRYBG1, TRIP12, SLC7A2, SPTLC2, ERBB4, IRF2BPL, EPHB4, GOLGA2, ATP8B1, DST,
WASL, SLC38A2, MYCBP2, FHIT, CD47, DIAPH2, PAWR, CDH18, PRR11, FOXP1, DCAF7, SLC26A2, H2AC6, KPNB1, AKAP9, MMP16, QPRT, PSD3, CPEB2, LSM14A, MALRD1, TRIM56, SYNE2, DIP2B, DSCAM,
SLC39A6, ARFGEF1, LMBR1, COPB1, SEC16A, HOOK2, HELZ, PRPF3, UBC, WDR82, HSP90AB1, RABGAP1, AKAP13, OSBPL8, KIAA0319L, PCDH7, HNRNPUL1, MDGA2, TUG1, DENND4C, SLC38A1, PTPN13, MAP3K3, HUWE1, KIF14,
PRKG1, SEC31A, LTAP1, RNF115, CYB561, CACNB2, PDE4D, TBX2, NOTCH3, PIP5K1A, NIPBL, MACROD2, SOX2, TMPRSS4, INSIG1, DDR1, RPL15, HMMR, SSR2, LPGAT1, GNAS, RGS6, PANK3, SPOPL, FAM107B,
IL6ST, ACSL3, NFE2L1, FTL, CSDE1, ARL6IP5, WAC, HSPA1B, CCSER2, DNASE1, KLHL13, HMGCS1, NR3C1, FBXW5, UST, RPL31, ATP2A3, ZKSCAN1, SNTB2, MAPK10, KPNA6, HSP90B1, PAN3, GOLPH3L, LRIF1,
SYTL4, ETFA, CFLAR, HSPH1, MYLIP, SOS1, GREB1L, SGSM2, PLEKHA5, ATP2B1, SPCS3, PNRC1, CLTC, WASF2, GNS, YME1L1, KDELR1, FZD6, PRRC2C, ASPM, BCAS4, ARL6IP1, DIPK2A, XRN1, SBNO1,
PAPOLA, MAPK3, HIPK1, TAX1BP1, NPAS3, TRPS1, RO60, NUCKS1, PERP, RDX, KANTR, MPP7, NINJ1, FAR1, MXD4, DHCR24, MED13, CERS6, HDLBP, COG5, BAZ2A, AQR, LDLR, FLNA, UBE2H,
RND3, TSPAN14, CCNI, RANBP9, TPT1, SEL1L, PDZD8, EPB41L5, NHSL2, SERPINH1, SMAD5, HDGF, SEZ6L2, CLIP1, PTTG1IP, FREM2, SRRM2, CHD4, APPBP2, ATP6V1G1, ATP1B1, ARRB1, STAG2, REPS1, PHF3,
CHD6, CHD8, WIPF1, NCAM2, AHNAK, PODXL, ARHGAP21, XIAP, ACACB, ADNP, CCT4, ZMYND8, METTL16, HSPA4, FGF13, ATOSA, AFF4, BCKDHB, TACC2, SYNJ2BP, CDC42BPA, COPA, CALR, PTOV1, KLHL36,
SLC2A10, TPX2, MUC1, NRG3, TMED10, CCDC47, TPBG, EEF2, LGALS3BP, RPL35A, TOB1, PCDH9, YY1, MED12, AGO2, FOSL2, HERC1, SDC4, CMBL, RRM2B, ZNF91, VPS13C, NUFIP2, C1QTNF6, CLINT1,
MTA3, SSBP2, SLC35E1, FBP1, TRAM1, HERC4, SIPA1L1, MKNK2, DERL1, CLCN3, USP9X, CTNNA3, DRAM1, CTNND2, CACUL1, BCAS3, WWC3, EEIG2, LYPD6B, HSPA8, HSPA9, BCAR1, SF3B1, ATF7IP, ADAMTSL3,
CENPF, H2BC8, LARP4B, DCDC2, LTBP1, BST2, KIAA1958, ADAMTS19, LRRC41, STARD13, CMTM6, MTPN, CBX5, RAD21, ANKRD50, S100A14, CKAP4, SQLE, SVIL, FAM174B, PARD3B, CANX, KDM5B, ABCC5, CAB39L,
GLG1, CLU, CITED2, BOD1L1, NAV3, VIRMA, ANK3, ELOVL2, GLCCI1, SOD1, ERC2, CAB39, LRMDA, PTPRF, LIMA1, MBOAT7, CDK12, UBE2Z, MBTPS1, DNAJA1, HSPA4L, NAALADL2, TESK2, VAV3, TOP2A,
TSC2, CSNK1A1, SGPP1, TAPBP, RAD23B, BAZ2B, HECTD1, FXR1, HSP90AA1, AGPAT2, CREBBP, MVD, SRGAP1, STIP1, TP53INP1, HS6ST1, ARHGAP35, SLC1A2, STOM, IRS1, KIAA1549, SYDE2, KPNA2, UBE2B, SELENBP1,
PTEN, GOLGA4, LAMP2, MIB1, BMP2K, CENPE, ADI1, OGA, SETD2, PCYOX1, ATF7IP2, NUCB2, LRRFIP1, PLOD1, MKLN1, DSTN, IREB2, SPPL2A, STK38, CGN, GBE1, SCAMP2, SEC24D, RAPH1, COL4A5,
GAB2, TENT2, ZMYM4, ERBB3, EIF2AK1, ERC1, TCF25, PNISR, PRDX1, ATP6AP1, DSPP, MAVS, GAN, RPL18, MTSS1, MLEC, YWHAB, THOC2, SPINT2, GOLGB1, CKAP5, PHIP, CCNG1, SETD5, ATP8A1,
PSMD6, SPATS2, BCAS1, EP300, SNED1, PHTF2, TXNIP, PHF21A, STRN3, HECTD4, HEATR5A, TRAFD1, SGMS1, ARF1, PRXL2A, TRERF1, STARD10, LRRC58, ERG28, RTN3, SH3BP5, ABCA12, HIPK2, RPS11, BRWD3,
TTC3, UBE2R2, TMBIM6, SFTPA2, TGOLN2, ARFGEF2, ELAPOR1, KSR2, TNRC6C, TENT5A, COX6C, LRBA, AGPAT3, ATRX, BLTP1, FRMD3, MYOF, SCD, PAPSS2, TM7SF3, RPS6, MARCHF6, TMEM131

Down-regulated or lower (499):
ABCC3, ABL1, ABR, ABTB2, ACTG1, ACTR3, ADCY9, ADGRV1, ADIPOR2, ADISSP, AFG2A, AGAP1, AGR2, AK1, AMZ1, ANKS1B, ANP32B, AOPEP, AP2S1, APBB2, APRT, ARB2A, AREG, ARHGAP11B, ARHGAP26,
ARHGDIA, ARID1A, ARSG, ASF1B, ATAD2, ATG7, ATP1A4, ATP9A, ATXN1, ATXN7, ATXN7L1, BAZ1A, BAZ1B, BCR, BICDL1, BMP7, BMPR2, BRCA1, BRCA2, BRI3BP, BRIP1, CACNG4, CADM1, CADPS2, CALCR,
CAMK1D, CAMKMT, CAPZB, CCDC14, CCND1, CCNY, CD63, CDC42BPB, CDCA4, CDK4, CDT1, CDV3, CELSR1, CELSR2, CENPP, CEP128, CHCHD3, CHD7, CHD9, CHLSN, CLDN3, CLDN7, CLIC4, CLNS1A, CLSTN2,
CLTA, CLTB, CMC2, CMIP, CMSS1, CNNM2, COMMD10, COX4I1, COX5A, COX8A, CPA6, CPT1A, CREB1, CSRP1, CTCF, CUX1, CXXC5, CYBA, CYP1B1, CYRIB, DAAM1, DDAH1, DDX10, DDX56, DDX6,
DENND1A, DGKH, DHTKD1, DIAPH1, DIAPH3, DLC1, DLG1, DNA2, DNAJC1, DNMBP, DNMT1, DNPEP, DOCK1, DOCK6, DPH6, DTNA, DTNB, DTNBP1, DYNC2I2, E2F3, ECE1, ECI1, EEF1A2, EEIG1, ELOF1,
ELP2, EML4, EMP2, ENO1, ENOSF1, EPHA4, ERRFI1, ESR1, ETF1, EVL, EXOC4, EXT1, EYA2, EZH2, EZR, FAF1, FAM222B, FANCA, FANCC, FANCI, FBXL17, FKBP5, FLNB, FMN1, FOXK2,
FUS, FXYD3, FZR1, GABPB2, GALNT10, GAPDH, GATA3, GATAD2A, GATAD2B, GDI2, GFRA1, GIPC1, GMDS, GMPS, GNA12, GNA14, GNAQ, GNB1, GON4L, GPATCH8, GPR137C, GPRC5A, GRB2, GREB1, GRHL2,
GSE1, GTF2IRD1, H1-10, H3-3B, H4C3, HDGFL3, HECW2, HELLS, HIF1A, HIP1, HLCS, HM13, HMOX2, HNRNPAB, HNRNPC, HNRNPF, HSPB1, IGF1R, IGFBP5, IMMP2L, INPP4B, ISG15, ISG20L2, JAK1, JARID2,
JMJD1C, JPT1, KAT6B, KRT18, KRT19, KRT8, KRT80, LCORL, LDLRAD4, LIN52, LOC112694756, LOXL2, LPCAT1, LRP8, MACF1, MACROD1, MAGI3, MAML3, MAP3K1, MAP3K20, MAP4K3, MAPK9, MAPKAP1, MARCHF5, MARK3,
MAST4, MASTL, MAZ, MB21D2, MCM10, MCM3, MCM4, MCM7, MCU, MDN1, MED12L, METTL2A, MGAT5, MGP, MICAL3, MIDEAS, MKI67, MLLT3, MREG, MROH1, MRTFA, MTHFD1L, MTIF2, MYBL2, MYH14,
MYH9, MYO19, MZT2B, NAA25, NALF1, NAV1, NCAPG2, NCOA3, NCOR2, NEBL, NECTIN2, NHP2, NHS, NHSL1, NIBAN2, NLN, NME1, NOP58, NOS1AP, NR6A1, NRCAM, NRF1, NRIP1, NSD2, NSMCE2,
NT5C2, NTN1, NUMB, NUP107, NUP155, NUP205, NUP88, NXNL2, ODF2, OLA1, OPA3, OSBPL10, OSBPL1A, PA2G4, PACS1, PARD3, PARD6B, PBX1, PBX3, PCBD2, PCLO, PCSK6, PDXK, PFKFB3, PHACTR4,
PIP4K2A, PITPNC1, PKIB, PKM, PKN2, PLOD2, PLXND1, PMEPA1, PMVK, POLA1, POLA2, POLE2, POLK, POLR2A, POMT1, POTEF, PPM1E, PPM1G, PPP2R5E, PPP6R3, PRIM2, PRKAR1B, PRKCA, PRKDC, PRR14L,
PSMA7, PTMA, PTPN1, PTPRE, PTPRJ, PTPRK, PTRH2, PUS7, R3HDM2, RAB11FIP1, RAB31, RABL6, RACK1, RAD51B, RAD9A, RANBP17, RAP1B, RAPGEFL1, RASAL2, RBM3, RBPMS, RCOR1, RERG, REST, REV3L,
RHPN2, RMND1, RMND5B, RNASE1, RNASE12, RNGTT, RPL30, RPL32, RPS19, RPS3, RTN4RL1, RUNX1, SAMD1, SAP130, SATB2, SCAI, SCARB1, SCUBE2, SDK1, SEMA3C, SEPTIN9, SERINC5, SFXN2, SHISA9, SHLD2,
SIDT1, SIL1, SIMC1, SIPA1L3, SKA2, SKIL, SLC1A5, SLC24A3, SLC25A25, SLC27A4, SLC39A11, SLC4A7, SLC6A4, SLC7A1, SLC9A7, SLCO3A1, SLF2, SMAD3, SMARCA4, SMCHD1, SMG6, SMURF1, SMYD3, SNX29, SPIDR,
SPNS1, SPRED2, SRGAP2, SRPK2, ST8SIA6, STAT1, STAT3, STC2, STRBP, STX8, SULF2, SYNCRIP, SYTL2, TAC4, TANC2, TANGO6, TANK, TBCD, TBL1X, TET2, TET3, TEX2, TFF1, THADA, THBS1,
THSD4, TIAM1, TJP1, TK1, TMCC1, TMEM120B, TMEM150C, TMEM164, TMEM178B, TMPO, TMSB10, TMSB4X, TNRC18, TOM1L2, TOP1, TOPBP1, TPD52, TPD52L1, TPI1, TPM4, TRAP1, TRAPPC9, TRIM25, TRIM37, TRIO,
TSC22D1, TSC22D2, TSEN2, TUBA1B, TUBB, TUBD1, UBA2, UBE2D2, UBL4A, UBTF, UGDH, UGGT1, USP32, USP37, USP6NL, VAV2, VCL, VMP1, VPS72, VTI1A, VWA8, WDHD1, WDPCP, WDR20, WDR45,
WEE1, WWC1, WWOX, XBP1, XPO1, XPO4, XPO6, XRCC2, XRCC5, XXYLT1, YWHAQ, YWHAZ, ZDHHC14, ZFP64, ZHX3, ZNF124, ZNF217, ZNF367, ZNF609, ZNFX1, ZNRF1, ZNRF3, ZSWIM5, ZSWIM6
